Gene list: Il1rn KO mouse GSE7705 sample 1690
Species: Mus musculus
Database: Enrichr library Gene Perturbations from GEO
Study: GSE7705
Set type: genes differentially expressed after knockdown, knockout, mutation or overexpression of the named gene
Resource: http://www.ncbi.nlm.nih.gov/geo/

Up-regulated or higher (200):
Ccnl1, Rps29, Igkv9-120, Rps16-ps2, 1200015M12Rik, Atp5mk, LOC100044627, Arrb2, Slpi, Cd3g, Rpl32, Tmed9, Rack1, Srsf1, LOC100048552, Tra2b, B2m, Atp1b3, Rsrp1, Stat1, Cd69, Arid1a, Slfn1, Ccnd2, Igkv8-30,
Msn, Gm20559, Resf1, Zfp36, Chordc1, Mrpl12, Tpt1, Gm4076, Gimap9, LOC433053, Txndc5, Zfp36l2, Mlxip, Il7r, Ptprc, H2-Q7, Dgka, Gm12191, Rps21, Clec2d, Mpo, Cacybp, Mtm1, Hsp90b1, Btg2,
BC094435, Igkv12-46, Elovl5, Ighm, Stip1, Amd1, Saraf, Tent5c, Sell, Gm6788, Stk17b, Rps23, Gm10269, Igkv15-103, Mfap1a, Cd48, Iglc2, Igkv6-15, Gbp7, Emb, Eef1a1, Irgm1, Gm5805, Igkv6-23, Tgtp1,
Jak1, Eif4a2, Cxcr4, Dnajb1, Rplp1, Rps10, Herpud1, Gpr65, Rps28, Pcbp1, Stt3b, Gbp2b, H4c3, C78339, LOC630855, Rpl7, Mat2a, Rpl19, Mcl1, Msl2, Ppp1r18, Wdr82, Hsph1, Acp5, Manf,
Gramd1a, Mbnl1, Iglv1, Rpl26, Igha, Igkv4-72, A130040M12Rik, Rpl11, Gpr18, Gpbp1, Rpl39, Btg1, Cytip, H2-Q6, Rpl38, Hsp90aa1, Itga6, Zfp946, Dnaja1, Rpl18a, Ndrg3, Igkv6-25, Frmd8, Rpl14-ps1, Rpl18,
Mrfap1, Gm6402, Ifi47, Hsp90ab1, Rps15, Rpl35, LOC100504120, Ptges3, Akna, Cbfb, Rps7, Rpl35a, Rassf5, Ahsa1, Igtp, Ddit4, Slfn2, Actr3, Igkv6-20, Mylip, Irgm2, Hspa1b, Enc1, Ppp4r2, Eif1,
Rps11, Rpl27a, Igfbp4, Iglc3, Cd28, Tsc22d3, Gvin1, Cnot6l, Clk1, Rps15a, Hspa8, Gm11847, Zfas1, Ighg1, Rpl34, Prkcq, Card6, GM20253, Hspd1, Jchain, Kbtbd11, Crlf3, Klhl6, Gbp10, Fau,
Arl2bp, Rpl17-ps10, Mela, Ldha, Naca, Txnip, Rps3a1, Sesn3, Ifi203, Ssh2, Trp53inp1, Ighg, Als2cl, Btla, Ablim1, Hspe1, H2-T23, Rpl36a, Tnks2, Dynll1, Cd3d, Tcf7, LOC100048499, Macf1, E430024C06RIK

Down-regulated or lower (400):
1110004F10Rik, 2410002F23Rik, 4833423F13Rik, A130071D04Rik, Aco2, Acot10, Acsl5, Actg1, Ahsp, Akr1a1, Alad, Aldh1a1, Ampd3, Anapc5, Ankrd13a, Anp32a, Ap2s1, Apeh, Aqp1, Arglu1, Arl4c, Arpc2, Arpc4, Atp5f1a, Atp5f1b,
Atp5f1c, Atp5f1d, Atp5if1, Atp5mc3, Atp5me, Atp5pb, Atp5pd, Atp5pf, Atp5po, Aurkaip1, AW112010, BC028789, Birc5, Blvrb, Brk1, Bsg, C430003N24Rik, Ca1, Ca2, Casp8, Ccl5, Ccnb2, Ccndbp1, Cd2, Cd24a,
Cd47, Cd5, Cd52, Cd6, Cd74, Cd79b, Cd8b1, Cdc20, Cdc6, Cdk1, Cdk2ap1, Cdk4, Cdt1, Cep20, Cfl1, Chrac1, Ciao2a, Cirbp, Cks1b, Cks2, Cldn13, Clic4, Clptm1l, Cltc, Commd4,
Cox4i1, Cox5a, Cox5b, Cox6a1, Cox6b1, Cox6b2, Coxfa4, Cpa3, Creg1, Crip1, Crlf2, Csnk2b, Cst3, Ctcf, Ctse, Ctsw, Cxcr3, Cxcr6, Cyba, Cyc1, D17H6S56E-5, Dazap2, Ddx39b, Dek, Dnah8,
Dnajc8, Dnajc9, Dtymk, Dynlt1a, Ech1, Eif3c, Eif3f, Eif3i, Eif3k, Eif4b, Eif5a, Emp3, Erdr1x, Ermap, Ero1a, Etfa, Ewsr1, Fam117a, Fbxo5, Fcmr, Fech, Fen1, Fth1, Ftl2-ps, Fus,
Gabarap, Gas5, Gata1, Gdi2, Gfi1b, Gimap6, Glo1, Glrx5, Gm10709, Gm12481, Gm13430, GM19420, Gm2710, Gm5643, GM6453, Gm8225, Gmnn, Gng10, Gpi1, Gpx1, Gpx4, Gstm5, Gypa, Gzmb, H2-Aa,
H2-Ab1, H2-Ea, H2-Eb1, H2-L, H2ac23, H2ax, H2az1, H3f3a, H3f3b, H3f5, Hars1, Haus4, Hba-a2, Hbb-b1, Hebp1, Hemgn, Hmbs, Hmgb1, Hmgb2, Hmgb3, Hmgn1, Hmgn2-ps1, Hnrnpa0, Hnrnpab, Hnrnpdl,
Hnrnpk, Hnrnpul1, Hpf1, Dap, Id2, Idh3g, Ifi27, Ifi30, Ighg3, Ikzf2, Il18r1, Il2rg, Impdh2, Isg20, Isyna1, Itm2b, Jpt1, Jund, Kcnn4, Kel, Klf1, Kpna2, Lamtor1, Lat, Lck,
Lgals1, Lig1, Limd2, Lmo2, LOC100504949, LOC381765, LOC75771, Lpcat3, Lrrc8c, Lrwd1, Lsm4, Lsp1, Luc7l2, Ly6e, Macroh2a1, Mad2l1, Malat1, Mcm2, Mcm4, Mcm5, Mcm6, Mcm7, Mdh2, Metap2, Micu2,
Mir142, Mki67, Morf4l2, Mrpl39, Mrps18c, Mrps34, Ms4a1, Ms4a4b, Ms4a6b, Psap, Myb, Myo1g, Ndufa1, Ndufa13, Ndufa3, Ndufa7, Ndufa9, Ndufb4c, Ndufb6, Ndufb7, Ndufb9, Ndufs2, Ndufs3, Ndufs8, Ndufv1,
Ndufv2, Ndufv3, Neat1, Nedd4, Nkg7, Nptn, Oat, Oaz1, Oaz1-ps, Odc1, Pabpc4, Pabpn1, Pacsin2, Paics, Park7, Pcna, Pebp1, Pecam1, Pfn1, Pigp, Pigq, Pisd-ps1, Pisd-ps3, Plac8, Plgrkt,
Polr2k, Ppdpf, Ppib, Ppp1ca, Ppp2r1a, Ppp4c, Prdx1, Prdx2, Prdx3, Prim1, Prr13, Psma5, Psmb6, Psmb7, Psmd14, Psmd8, Ptma, Lars1, Pttg1, Qars1, Ran, Rbbp7, Rcc2, Rfc4, Rhd,
Rnf167, Rnf26, Rpa1, Rpl10a, Rpl13a, Rpl17, Rpl22l1, Rpl28, Rpl3, Rpl7a, Rps13, Rps2, Rps27a, Rps27rt, Rps5, Rps8, Rrm1, Rrm2, S100a10, S100a11, Sat1, Sdhb, Sec61g, Selenop, Selenow,
Sfi1, Sh3bgrl3, Shisa5, Sirt7, Slc29a1, Slc4a1, Smc4, Smim8, Snhg4, Snhg6, Snhg8, Snrnp27, Snrnp40, Snrpb, Snrpd2, Snrpe, Snx17, Sod1, Sptssa, Sqstm1, Srgn, Srp54a, Srrm2, Srsf5, Stard10,
Stmn1, Stub1, Sumo2, Svbp, Taf10, Taf9-ps, Taldo1, Tbce, Tceal9, Tcra, Tecr, Thy1, Tipin, Tk1, Tkt, Tma7, Tmem147, Tmem14c, Tmem230, Tmem234, Tmsb4x, Tomm6, Tpp1, Tprg1l, Trappc1,
Trav9d-3, Trim10, Tuba1b, Tubb5, U2af1, Uba2, Ubac1, Ubb-ps, Ubc, Ucp2, Uqcc5, Uqcrb, Uqcrc1, Uqcrc2, Urod, Vdac2, Vdac3, Vim, Vps28, Wtap, Ybx1, Ybx3, Ypel3, Ywhaq, Zfp871
